Organism: Homo sapiens
Source: Enrichr library LINCS L1000 Chem Pert
Set type: genes differentially expressed after treatment with a drug or compound
Resource: https://clue.io/

Up-regulated or higher (48):
ADCY2, ADH5, ADRA1A, ADRB3, ADSL, AGO2, ALG8, APEH, APOE, AQP1, ASRGL1, ATF1, ATP1A1, C2CD5, C5, CCHCR1, CCL25, CDC40, CDH3, CDHR1, CEP76, COL8A2, COX16, CRCP, CTRB2,
CYP2W1, DCAF10, EMC7, EPOR, ERLIN1, ESR1, GRID2, HNRNPH3, ITPR2, MAIP1, MNAT1, MTERF3, NOS3, NR0B1, NR0B2, PHKB, PTK2B, RBM15B, SLC27A3, SMC1A, SMNDC1, UBE2C, UBQLN2

Down-regulated or lower (14):
AAK1 ARHGAP33 BBIP1 CAD ID4 IL22RA1 ITIH4 MAPKAPK2 MPP3 NAV2 NRP1 P4HA2 RECK XK

Gene list: CPC004 PC3 6H-rottlerin-10.0
